# Bosentan (hydrate)_hTERT-HPNE

Organism: Homo sapiens
Source: Harmonizome dataset Tahoe Therapeutics Tahoe 100M Perturbation Atlas
Set type: drug perturbation
Association: gene-drug perturbation associations by differential expression of gene following drug perturbation
Measurement: gene expression by RNA-seq

Bosentan (hydrate) perturbation in hTERT-HPNE cell line (Tahoe Therapeutics)

Increased expression (100):
- FAM13A (family with sequence similarity 13 member A)
- HSP90AB1 (heat shock protein 90 alpha family class B member 1)
- HSPA5 (heat shock protein family A (Hsp70) member 5)
- PTMA (prothymosin alpha)
- NPM1 (nucleophosmin 1)
- CAVIN1 (caveolae associated protein 1)
- ATP13A3 (ATPase 13A3)
- RPS3 (ribosomal protein S3)
- CANX (calnexin)
- DST (dystonin)
- ADM (adrenomedullin)
- GOLGA4 (golgin A4)
- KDM3A (lysine demethylase 3A)
- ELL2 (elongation factor for RNA polymerase II 2)
- RNF145 (ring finger protein 145)
- KIF5B (kinesin family member 5B)
- CLINT1 (clathrin interactor 1)
- HILPDA (hypoxia inducible lipid droplet associated)
- EIF3A (eukaryotic translation initiation factor 3 subunit A)
- RPL21 (ribosomal protein L21)
- RPS12 (ribosomal protein S12)
- TTC3 (tetratricopeptide repeat domain 3)
- RPL26 (ribosomal protein L26)
- RBPJ (recombination signal binding protein for immunoglobulin kappa J region)
- TNPO1 (transportin 1)
- JARID2 (jumonji and AT-rich interaction domain containing 2)
- RPL10A (ribosomal protein L10a)
- HMGB2 (high mobility group box 2)
- BNIP3 (BCL2 interacting protein 3)
- HSP90B1 (heat shock protein 90 beta family member 1)
- SET (SET nuclear proto-oncogene)
- CALM2 (calmodulin 2)
- RASA2 (RAS p21 protein activator 2)
- ABI3BP (ABI family member 3 binding protein)
- UBR5 (ubiquitin protein ligase E3 component n-recognin 5)
- RPL23 (ribosomal protein L23)
- TMF1 (TATA element modulatory factor 1)
- RPS17 (ribosomal protein S17)
- AP3B1 (adaptor related protein complex 3 subunit beta 1)
- HNRNPDL (heterogeneous nuclear ribonucleoprotein D like)
- CXCL8 (C-X-C motif chemokine ligand 8)
- BNIP3L (BCL2 interacting protein 3 like)
- MMP12 (matrix metallopeptidase 12)
- KCNMA1 (potassium calcium-activated channel subfamily M alpha 1)
- MYH9 (myosin heavy chain 9)
- BZW1 (basic leucine zipper and W2 domains 1)
- USP3 (ubiquitin specific peptidase 3)
- OGA (O-GlcNAcase)
- WDR43 (WD repeat domain 43)
- TMSB4X (thymosin beta 4 X-linked)
- TPM3 (tropomyosin 3)
- NGLY1 (N-glycanase 1)
- HSP90AA1 (heat shock protein 90 alpha family class A member 1)
- ARHGAP21 (Rho GTPase activating protein 21)
- MEIS1 (Meis homeobox 1)
- DDIT4 (DNA damage inducible transcript 4)
- TPT1 (tumor protein, translationally-controlled 1)
- SPAG9 (sperm associated antigen 9)
- BTAF1 (B-TFIID TATA-box binding protein associated factor 1)
- ITGB1 (integrin subunit beta 1)
- RACK1 (receptor for activated C kinase 1)
- AMPD3 (adenosine monophosphate deaminase 3)
- HNRNPC (heterogeneous nuclear ribonucleoprotein C)
- SRP54 (signal recognition particle 54)
- FGFR1 (fibroblast growth factor receptor 1)
- FAM162A (family with sequence similarity 162 member A)
- NBAS (NBAS subunit of NRZ tethering complex)
- MXI1 (MAX interactor 1, dimerization protein)
- MMP1 (matrix metallopeptidase 1)
- EGLN1 (egl-9 family hypoxia inducible factor 1)
- RPS27A (ribosomal protein S27a)
- ZNF292 (zinc finger protein 292)
- RPS2 (ribosomal protein S2)
- SERPINE2 (serpin family E member 2)
- TOP2A (DNA topoisomerase II alpha)
- MATR3 (matrin 3)
- ERRFI1 (ERBB receptor feedback inhibitor 1)
- CD63 (CD63 molecule)
- SOD2 (superoxide dismutase 2)
- RPS7 (ribosomal protein S7)
- TNKS (tankyrase)
- UBQLN1 (ubiquilin 1)
- NAP1L1 (nucleosome assembly protein 1 like 1)
- AKT3 (AKT serine/threonine kinase 3)
- UBA6 (ubiquitin like modifier activating enzyme 6)
- PGK1 (phosphoglycerate kinase 1)
- SFXN1 (sideroflexin 1)
- SERINC1 (serine incorporator 1)
- APAF1 (apoptotic peptidase activating factor 1)
- RICTOR (RPTOR independent companion of MTOR complex 2)
- HSPA8 (heat shock protein family A (Hsp70) member 8)
- NUP58 (nucleoporin 58)
- PRP4K (pre-mRNA processing factor kinase PRP4K)
- SEC63 (SEC63 protein translocation regulator)
- YWHAE (tyrosine 3-monooxygenase/tryptophan 5-monooxygenase activation protein epsilon)
- TM9SF2 (transmembrane 9 superfamily member 2)
- MON2 (MON2 regulator of endosome-to-Golgi trafficking)
- RPL37A (ribosomal protein L37a)
- LMAN1 (lectin, mannose binding 1)
- LAPTM4A (lysosomal protein transmembrane 4 alpha)

Decreased expression (100):
- GAPDH (glyceraldehyde-3-phosphate dehydrogenase)
- FN1 (fibronectin 1)
- VIM (vimentin)
- CD44 (CD44 molecule (IN blood group))
- PABPC1 (poly(A) binding protein cytoplasmic 1)
- COL1A1 (collagen type I alpha 1 chain)
- HLA-B (major histocompatibility complex, class I, B)
- SERPINE1 (serpin family E member 1)
- P4HB (prolyl 4-hydroxylase subunit beta)
- NDRG1 (N-myc downstream regulated 1)
- ACTG1 (actin gamma 1)
- COL6A1 (collagen type VI alpha 1 chain)
- STC1 (stanniocalcin 1)
- COL6A3 (collagen type VI alpha 3 chain)
- NAV1 (neuron navigator 1)
- MYO10 (myosin X)
- TIMP2 (TIMP metallopeptidase inhibitor 2)
- FTH1 (ferritin heavy chain 1)
- NALF1 (NALCN channel auxiliary factor 1)
- LOC112694756 (uncharaterized LOC112694756)
- PKM (pyruvate kinase M1/2)
- MT2A (metallothionein 2A)
- PHLDA1 (pleckstrin homology like domain family A member 1)
- ITGA2 (integrin subunit alpha 2)
- B2M (beta-2-microglobulin)
- EMP1 (epithelial membrane protein 1)
- EXT1 (exostosin glycosyltransferase 1)
- EGR1 (early growth response 1)
- CYB5R3 (cytochrome b5 reductase 3)
- EPAS1 (endothelial PAS domain protein 1)
- COL6A2 (collagen type VI alpha 2 chain)
- TMSB10 (thymosin beta 10)
- FTL (ferritin light chain)
- IL6 (interleukin 6)
- SGIP1 (SH3GL interacting endocytic adaptor 1)
- ZBTB20 (zinc finger and BTB domain containing 20)
- POLR2A (RNA polymerase II subunit A)
- MARCKS (myristoylated alanine rich protein kinase C substrate)
- VEGFA (vascular endothelial growth factor A)
- PITPNC1 (phosphatidylinositol transfer protein cytoplasmic 1)
- RUNX1 (RUNX family transcription factor 1)
- EGFR (epidermal growth factor receptor)
- ENO2 (enolase 2)
- MAML2 (mastermind like transcriptional coactivator 2)
- TIMP1 (TIMP metallopeptidase inhibitor 1)
- BRD2 (bromodomain containing 2)
- SPARC (secreted protein acidic and cysteine rich)
- TM4SF1 (transmembrane 4 L six family member 1)
- FUS (FUS DNA/RNA binding protein)
- LOXL2 (lysyl oxidase like 2)
- GLIS3 (GLIS family zinc finger 3)
- PLEKHA5 (pleckstrin homology domain containing A5)
- STARD13 (StAR related lipid transfer domain containing 13)
- IGF2 (insulin like growth factor 2)
- SPRED2 (sprouty related EVH1 domain containing 2)
- ADGRB3 (adhesion G protein-coupled receptor B3)
- AKAP12 (A-kinase anchoring protein 12)
- ANKRD28 (ankyrin repeat domain 28)
- EIF4A1 (eukaryotic translation initiation factor 4A1)
- OXR1 (oxidation resistance 1)
- VCL (vinculin)
- MAP1B (microtubule associated protein 1B)
- MAP4K4 (mitogen-activated protein kinase kinase kinase kinase 4)
- IMMP2L (inner mitochondrial membrane peptidase subunit 2)
- RPLP1 (ribosomal protein lateral stalk subunit P1)
- TAPBP (TAP binding protein)
- COL4A2 (collagen type IV alpha 2 chain)
- SASH1 (SAM and SH3 domain containing 1)
- ATP5F1B (ATP synthase F1 subunit beta)
- LIMS1 (LIM zinc finger domain containing 1)
- WASF2 (WASP family member 2)
- FRMD4A (FERM domain containing 4A)
- FER (FER tyrosine kinase)
- RPS23 (ribosomal protein S23)
- FOXP1 (forkhead box P1)
- PAPPA (pappalysin 1)
- SMAD3 (SMAD family member 3)
- HERC4 (HECT and RLD domain containing E3 ubiquitin protein ligase 4)
- PNRC1 (proline rich nuclear receptor coactivator 1)
- CTSB (cathepsin B)
- TMEM50A (transmembrane protein 50A)
- OSMR (oncostatin M receptor)
- ATP1B3 (ATPase Na+/K+ transporting subunit beta 3)
- TXNIP (thioredoxin interacting protein)
- CCND1 (cyclin D1)
- FLNA (filamin A)
- LPP (LIM domain containing preferred translocation partner in lipoma)
- IFIT2 (interferon induced protein with tetratricopeptide repeats 2)
- TMEM158 (transmembrane protein 158)
- COL8A1 (collagen type VIII alpha 1 chain)
- ANTXR2 (ANTXR cell adhesion molecule 2)
- RPS6 (ribosomal protein S6)
- CCL5 (C-C motif chemokine ligand 5)
- GOLGB1 (golgin B1)
- RPS19 (ribosomal protein S19)
- TFPI2 (tissue factor pathway inhibitor 2)
- POTEF (POTE ankyrin domain family member F)
- TPM1 (tropomyosin 1)
- UBC (ubiquitin C)
- AHNAK (AHNAK nucleoprotein)
